Gene list: LJP006 HCC515 24H-ZSTK-474-3.33
Species: Homo sapiens
Database: Enrichr library LINCS L1000 Chem Pert
Set type: genes differentially expressed after treatment with a drug or compound
Resource: https://clue.io/

Up-regulated or higher (41):
- CAST (calpastatin)
- MAGED1 (MAGE family member D1)
- TRIM29 (tripartite motif containing 29)
- AZGP1 (alpha-2-glycoprotein 1, zinc-binding)
- KRT6A (keratin 6A)
- CLU (clusterin)
- HPGD (15-hydroxyprostaglandin dehydrogenase)
- KLF6 (KLF transcription factor 6)
- IGKC (immunoglobulin kappa constant)
- CA12 (carbonic anhydrase 12)
- MTSS1 (MTSS I-BAR domain containing 1)
- CXCL5 (C-X-C motif chemokine ligand 5)
- ST6GALNAC2 (ST6 N-acetylgalactosaminide alpha-2,6-sialyltransferase 2)
- PPL (periplakin)
- CHI3L1 (chitinase 3 like 1)
- DSP (desmoplakin)
- MME (membrane metalloendopeptidase)
- NR3C1 (nuclear receptor subfamily 3 group C member 1)
- H2BC5 (H2B clustered histone 5)
- SAT1 (spermidine/spermine N1-acetyltransferase 1)
- DUSP6 (dual specificity phosphatase 6)
- MYBPC1 (myosin binding protein C1)
- KLHL24 (kelch like family member 24)
- SPRR1B (small proline rich protein 1B)
- MAOA (monoamine oxidase A)
- IGKV4-1 (immunoglobulin kappa variable 4-1)
- SULT1C2 (sulfotransferase family 1C member 2)
- CFB (complement factor B)
- MUC1 (mucin 1, cell surface associated)
- TSC22D3 (TSC22 domain family member 3)
- H2AC6 (H2A clustered histone 6)
- XIST (X inactive specific transcript)
- CYBB (cytochrome b-245 beta chain)
- CXCR4 (C-X-C motif chemokine receptor 4)
- IRS2 (insulin receptor substrate 2)
- TSC22D1 (TSC22 domain family member 1)
- NEAT1 (nuclear paraspeckle assembly transcript 1)
- CD9 (CD9 molecule)
- KRT17 (keratin 17)
- TCF7L2 (transcription factor 7 like 2)
- KRT14 (keratin 14)

Down-regulated or lower (22):
ADM, ATP1B1, CDC25A, CENPU, CKB, CTPS1, FKBP14, FOSL1, GREM1, IGFBP3, IGFBP5, ITM2A, MBP, MEIS2, PHACTR2, PLAGL1, PPIF, RRM2, SFRP1, SRM, TFRC, THBS1
